Set: CRCGN014_HEPG2_3H:K11
Species: Homo sapiens
Database: Harmonizome dataset Carcinogenome Chemical Perturbation Carcinogenicity Signatures
Description: benzo(a)pyrene 20.18 um perturbation at 3 h in HEPG2 (Carcinogenome)
Set type: small molecule perturbation
Association: gene-small molecule perturbation associations by differential expression of gene following small molecule perturbation
Measurement: gene expression by L1000 assay

Increased expression (69):
NUDT9 CEP57 GNAI1 ADGRE5 EPHB2 TREM1 ABHD6 UBQLN2 PPARG CBR3 CIAO3 GPER1 AMDHD2 BAMBI CARMIL1 PRKCH TIAM1 ANKRD49 HERC6 ITGAX DIPK1A FSD1 ZNF528 ADGRB1 SEMA6C
DYNLT3 ABCC5 KIF20A GPATCH8 SPDEF PHAF1 MAP3K10 TCTN2 WDTC1 FGF6 VWA7 GAST ZNF747 CBY1 MXD3 SNX15 CCL24 MUC6 JRKL FEV RAP1GAP CHEK2 GBX1 KLHL1 MADCAM1
LMX1B YIPF1 GRK1 ALX4 KCNN1 HEYL SLC18A3 LGR5 NPY HAND1 RAX A4GALT STRA6 TAFAZZIN IKZF1 FBXO31 DEFA6 SIGLEC15 POMT2

Decreased expression (27):
SLC7A5, ACAA1, LAP3, PCCB, LDHD, PCNA, TNFRSF21, CNDP2, ST6GALNAC2, IARS2, MAPK13, MAP4K4, ERBB2, EIF5, HMGCS1, TRIB3, AZGP1, TLCD3A, TUBB6, ZNF586, LSM5, ZNF146, LCAT, OXA1L, HSPA8,
EXOC3, POLR2I
